Organism: Homo sapiens
Source: Harmonizome dataset NIBR DRUG-seq U2OS MoA Box Gene Expression Profiles
Set type: drug perturbation
Association: gene-drug perturbation associations by differential expression of gene following drug perturbation
Measurement: gene expression by RNA-seq

Increased expression (4):
- APRT (adenine phosphoribosyltransferase)
- S100A2 (S100 calcium binding protein A2)
- PPP4C (protein phosphatase 4 catalytic subunit)
- S100A6 (S100 calcium binding protein A6)

Decreased expression (1):
MAGED1

Gene set: AA-39-BD24_0.1uM
Dose=0.1uM, 2-Aminoethoxydiphenylborate, Inositol Triphosphate IP3 Receptor Antagonists;Gap junction modulators targeting ITPR2, ITPR3, ITPR1 (Novartis, 1598)
Link: https://pubchem.ncbi.nlm.nih.gov/compound/1598
